Gene list: RPS6KB2 knockdown 96h HA1E
Species: Homo sapiens
Database: Enrichr library L1000 Kinase and GPCR Perturbations
Set type: genes differentially expressed after knockdown, knockout, mutation or overexpression of the named gene
Resource: https://clue.io/

Up-regulated or higher (300):
RPS3A, PRDM9, ZIC4, CHRNA10, OR7A10, PCBP1, N4BP3, KCNJ9, DCUN1D2, RPL21, MZF1, DAP, SH3TC2, SUCLG1, CACNG3, TASL, WDR25, DCC, SAXO6, CNTNAP3B, RINT1, PCDHGA10, SCLY, MATN1, APLP2,
ITGA2, FRAS1, METTL25B, P2RY13, TGFB3, SLC9D1, RMND1, ZNF480, MMP16, KIF15, EIF3H, DHRS2, GSK3A, PRUNE2, PRICKLE3, ATP2A2, SBF1, TMEM63A, CDC25A, CDK20, CHRNA1, ZNF446, RPS27A, PPBPP2, DRC11,
UTP25, DHX34, MYO7A, CETN1, IAPP, BEAN1, CCDC177, PRDM5, TNNI3K, RHOT2, LOC100131510, CPSF4, LRRC32, GRM8, TUBB7P, H1-6, POU3F2, EIF3F, PPP1R3A, RPL28, MLL4, CDC25C, KLHL9, SAMHD1, CDA,
ISG20L2, ZSCAN32, NAA40, SLC7A2, LAMC2, EPB41L5, CCL22, SNRNP70, PTCD1, MAU2, ZFP30, AGAP1, CD4, ERAL1, DDX19A, LSR, ADCY2, SYN2, ZNF576, SLC30A4, NEURL1, FBXL18, GABRB1, IQCE, RPP40,
SPIDR, LUZP2, PPP1R13L, SRF, DUS4L, HSPA1A, GPR85, PCNX2, FAM50A, HAPLN2, LRRC3, ASTE1, RBMS2, RBBP9, SIN3B, FOXO1, ODAD2, EPHA4, SYT12, IGKV4-1, FGD6, MAP2K4, SLCO1A2, ZKSCAN8, ZNF197,
OR12D3, RRP9, AP3B1, ZNF384, TAAR3P, RPL29, RPL13P5, CTRL, POLE3, TAS2R1, BBS10, ABRAXAS2, HLA-DPA1, UBQLN4, ZXDB, GRIP1, GOLGA6A, IDI2-AS1, PCNP, ITPKA, CYRIA, DHODH, KCNB1, MAGEB3, TRHR,
HCG4B, PDCD11, FEZ2, TLR8, DDX52, NPAS2, KNOP1, LOC100130331, TSHR, HMGA1, CCZ1, GP5, ADAM15, LOC100507009, HIVEP2, TACR2, TAS2R16, DDX4, OR7C2, CELA2A, ERBB3, MMRN2, NAT9, NR2F6, CHPF2,
SHPK, LOC100507619, DGCR6L, UTP14C, COL4A1, RPL36A, MT4, PRDM10, ZSCAN12, RPS19, ZBTB6, ABO, TOMM70, SLC8B1, FBXO46, TEX261, KLHL26, ESR1, RPL19, RPIA, DIAPH2-AS1, NDUFAF7, FXN, KCNAB1, NLK,
MMP26, GABRA3, UBC, RPRD1A, PPA2, PCNX1, CXCL6, LINC00342, OAT, MAPK7, IL25, WDR55, CDK13, ATAT1, NOX3, SUPT5H, INHA, COQ8A, HS3ST1, SOX1, MAPK10, UBE2B, GPR137, TOP3A, NOL6,
PCDHA2, CYB5B, TOX4, RPS6KA6, TMEM8B, MED25, NENF, CRAT, PBX1, COPG2IT1, NMBR, OR51E2, NUP93, SNIP1, CES1, ACTR8, WRNIP1, TRIM52, WDR73, RPL24, MAK16, JAKMIP2, LOC92249, AP3B2, LMX1B,
TCP10L, YTHDC2, BTN2A3P, PTCD2, CDC42BPB, KRT37, ARF3, PTPRB, DEFA6, RASAL2, RAVER2, INSR, LOC100130354, LCN2, VENTX, RPL7, ID2, ERCC8, USP3, TULP1, GAD2, KLHL18, PSME3IP1, OR10H3, AIRE,
HES2, CD22, CCPG1, PDGFRB, SLC24A1, PHLDA2, LRP12, SMIM2, FBXW10B, WTAP, IGHV5-78, CEBPA, TAF1A, TMEM14B, TULP3, PEG3, RFX1, RNF17, ACYP2, SCUBE3, MYH15, OR2F1, PSG1, ZSCAN9, NLRP3

Down-regulated or lower (300):
AAR2, ACADS, ACADVL, ACOT7, ACTN4, ACTR1A, ADAM5, ADAMTSL3, ADCY10, ADCYAP1R1, ADSL, ADSS2, AGA, ANAPC5, ANK2, ANKRD13C-DT, ANO2, ANXA2P3, APBA1, APC2, AQP3, ARAP2, ARID5A, ARL4D, ARMC8,
ATP2A3, ATP5F1E, ATP6AP1, B3GAT3, BCL7A, BICC1, BICRAL, BMP8A, BMP8B, BOK, BRD7P3, BUD31, C11orf68, CA4, CABP1, CAMKK2, CAPG, CASKIN2, CCDC134, CCDC33, CCN1, CCN2, CCNF, CCZ1B, CD47,
CD58, CD79A, CD81, CDCA4, CDK16, CDKN2D, CEP104, CEP63, CERS2, CFAP410, CFAP45, CFL1, CINP, CMA1, CNTNAP2, COL19A1, COMT, COX10, COX17, CRYBB3, CST7, CTF1, CUL9, CYP4F2, CYTH3,
DDIT4, DGKQ, DHTKD1, DLGAP2, DLX6, DNAI1, DNAJB12, DNAJC8, DOK1, DPF2, DUSP3, DVL2, E2F1, EEF1AKMT2, EGFL7, EMCN, EMX1, ERBB2, ERGIC3, ETV2, EXOSC9, FADD, FAM216A, FARSA, FGB,
FGF6, FNDC8, FSTL1, GLB1L, GLOD4, GNAT1, GNG12, GPR132, GPR50, HAUS5, HDAC7, HIF3A, HOXB7, HOXD9, HTR5A, IFT122, IGHG1, IL16, IL21R, IL2RB, INSL6, IRF4, ISOC1, ITCH, JADE1,
JADE3, JPH2, KCNC2, KCNK7, KCNQ4, KDM5B, KIAA0040, KIDINS220, KSR1, LAP3, LBR, LINC02249, LMBR1L, LMTK2, LNPEP, LOC254896, LRRC20, LRRC23, LTC4S, LY6G6D, MAGEB4, MAN1B1, MAP3K6, MAP4K2, MAPK11,
MDFI, METAP1, MIA2, MMP19, MOGAT2, MPIG6B, MPZ, MRM1, MRPS22, MRPS31, MS4A12, MS4A5, MSN, MST1L, MTMR1, MTMR12, MUS81, MYH11, NAALADL1, NCDN, NDST1, NDUFA13, NDUFB4, NIPSNAP2, NME1,
NOP14-AS1, NRG2, NRP2, NSUN6, NUDC, NUP85, NXN, OPRL1, OR7C1, OR7E19P, OSBPL7, OSM, P2RY10, P4HB, PAOX, PBX2, PC, PCBP4, PCDHB11, PDLIM7, PFDN1, PHF24, PIK3CD, PIP5K1C, PLA2G3,
PLEKHA4, POU3F1, PPM1F, PPP1R11, PPT2, PRDM13, PRDM8, PRKAA1, PRKAA2, PRKY, PRORP, PRPF18, PRSS53, PTH1R, PYCR1, PZP, QRICH1, RAC2, RAF1, RAPGEF2, RELN, RFC2, RND3, ROM1, RPL32,
RPL34, RPLP1, RPS15A, RPS24, RPS4Y1, RRAGA, S1PR4, SACK1E, SATB1, SCAND2P, SCGB2A1, SDK2, SEPHS1, SGCB, SINHCAF, SLC1A4, SLC20A1, SLC33A1, SLC34A1, SLC35B1, SLC49A3, SLC5A4, SLC6A5, SLC9A7, SLCO1B1,
SNTB2, SPAG7, SPAM1, SPARC, SPECC1L, SRC, SSNA1, ST20, STAT6, STX2, TAGLN, TAGLN2, TBKBP1, TCF3, TFDP2, TFIP11, THPO, TLK1, TMEM140, TMPO, TMX1, TNFRSF4, TOR3A, TP53AIP1, TPGS2,
TRADD, TRAF2, TRAV8-3, TRIM5, TRPV2, TSPAN5, TUBA1A, TUFM, UPB1, USP19, USP25, USP53, USPL1, UTY, VEZT, VIM, VPS13A, VPS13B, WBP1L, WWTR1, YPEL5, ZBTB7B, ZDHHC24, ZNF205, ZNF324B
